# Diacerein

Organism: Homo sapiens
Source: Enrichr library LINCS L1000 Chem Pert Consensus Sigs
Set type: genes differentially expressed after treatment with a drug or compound
Resource: https://maayanlab.cloud/sigcom-lincs/#/Download

Up-regulated or higher (242):
MPP1, SRC, CD82, TYMP, DLGAP4, RAD9A, NUSAP1, KDM5D, NETO2, MMP1, PGGHG, ATP8A1, BTBD2, ARHGAP22, SPP1, BCHE, MZB1, LTBP3, PRPS2, JCHAIN, TMEM158, AKR1B1, PAN2, IDE, ATP13A3,
RBM14, KIF11, TRIP6, SLC29A1, UBE2S, PLAU, PDE4D, TNFRSF1A, PGAM1, RBM47, DPF2, TMEM176B, PTPRD, JUP, CXCL1, TPSB2, REST, IGFBP5, CAPN1, ERG, EPS8, TGFB1I1, POU2AF1, IMPA2, NPEPL1,
KCNMB1, LIMCH1, TRIM28, CTSB, HES1, KDELR1, TFPI2, OLFM4, SNRNP70, NME4, HAT1, CIC, ABCA1, TMSB15A, SULT1C2, FASTK, CYFIP1, PTP4A2, MLF2, DGKZ, EPB41L3, PPARG, CD84, PROM1, SLC75A1,
PHB2, IDH2, NID2, KLK11, NR1H2, SUV39H1, PPARGC1A, UQCRFS1, TSPYL5, VCAM1, PLAC8, CSGALNACT1, TNS3, APOBEC3B, CREB3L2, SH3GLB2, GPSM2, EIF1AY, EMP3, THAP11, FUCA1, CAPG, SMTN, CIAO3, PFN2,
EPN2, KLK12, ZNF146, TPSAB1, KRAS, PRKCSH, PDZK1IP1, NUCB1, CKAP4, ID1, MCM5, RNF167, SETD2, ANKRD28, CTSH, PLD3, SEMA4C, PPDPF, CEP55, PKM, EHBP1L1, REPIN1, PPP1R14B, SMPDL3A, SLC3A1,
HNMT, RAB11FIP2, HGF, MAGED1, LEPR, PTP4A3, TGM2, HAS2, AKAP11, PIEZO1, PRC1, GATA2, CALR, PFKL, RIPOR2, GSAP, RTL8C, TCTA, GSTP1, NR3C1, G6PD, EMX2, SPRY2, TNFAIP2, PXDN,
FXYD2, SMARCA1, AXL, FHIT, SLC37A4, OTUB1, ATP5MC2, PTBP1, FXYD5, MAN2C1, CDC20, HERPUD1, FAM3C, TFPI, RAPGEF2, ZNF22, CA12, CHST2, SMAD7, TBC1D4, CD44, CRYBG1, COX8A, GNAS, TAGLN2,
PLOD2, ZNF580, STK26, ALDH1A1, MRPS16, STC1, PKD2, CNOT3, SLC25A11, PCP4, SF3A2, SLC2A4RG, CORO1B, LGR5, TNC, PBXIP1, PDE10A, SH3TC1, COL6A2, PRPF4, GANAB, MYB, SOSTDC1, MDFIC, TPD52L2,
GNG11, SLC6A8, FXYD6, VPS51, ELK3, UBE2G1, PPP1R3C, RTL8A, SREBF1, DPYD, SMAD1, PRAME, FAM13A, PLBD1, LSM5, ADAMDEC1, CRIP1, SATB2, METRN, RAP2C, CXCL9, ERLIN1, APOC1, RARRES1, KIF20A,
ADGRE5, ADAM9, MTRR, P4HA1, RAB13, ARMCX5, TBL1X, COPS7A, SKP2, TSPAN12, NEDD4, MBTPS1, YBX3, CRLF1, CXCL13, CDCA4, GLUD1

Down-regulated or lower (249):
SLPI, STMN2, PLP1, ITGBL1, LYPD1, ARHGEF3, SCGB2A2, EEF1A2, SLC30A1, PRDX2, PTGIS, NFATC3, AGTR1, ANXA1, ATP6V1H, TUBB2A, PPP1R13B, RGS2, CEACAM6, MARCKS, CYP1A1, TSPAN13, S100P, SLC12A2, SERPINF1,
LMO3, SLN, LPL, S100B, IL1RN, SNAP25, NUAK1, CLC, AEBP1, CRISPLD2, GABARAPL2, LRRN3, MMD, PLIN1, NAMPT, CDH1, G0S2, MT1M, ISG15, CH25H, CDKN1A, SNAI2, ADIPOQ, RNF125, NELL2,
FAS, AQP1, PFKFB3, BCL2A1, STIMATE, CA2, EEF1E1, EAPP, CD83, PLPP1, PIP, PIEZO2, PSAT1, KRT17, KRT18, CHST15, COQ8A, ASPN, DMAC2L, IFI27, TLR4, BCAS2, COMP, PTPRN2, CHRNA3,
ASAP1, TOB1, ST6GALNAC2, SCD5, NR4A1, TUBB2B, CFD, OASL, HIKESHI, THBD, PCNA, HSPA4, CD93, STX3, ADRA2A, MMP19, TUBB6, FILIP1L, TREM1, EGR3, SYT1, MED1, ACKR3, CRYAB, DNAJC6,
TALDO1, NVL, ADGRG2, THBS4, NEDD9, SFRP4, LASP1, SCGB1D2, SAT1, HOPX, DCTN3, C3, FOSB, STC2, GRAMD2B, OPHN1, BAMBI, TNFAIP6, TFF1, ZNF586, DSP, LPAR2, TAGLN, SEZ6L2, TF,
IFRD1, TCN1, LYN, SCGB2A1, TSPAN3, MEIS1, ITGAM, NPIPB3, DCTN4, PLA2G2A, MYH10, AQP3, ADH1B, ANK2, F3, RCAN1, SERINC5, CXCL14, ITGB1BP1, NR4A2, PRNP, PIP4K2C, SLC39A14, SYBU, NNMT,
FCER1A, ADH5, PALMD, LYPLA1, SERPINA5, ANXA3, AMDHD2, HMGCS2, CEACAM1, DKK3, EIF5A, PHLDA1, PSMA5, ABHD4, RANBP9, SCUBE2, CAP2, RET, TWIST1, PDZD2, C5AR1, RSAD2, CDC42, MX1, MYBPC1,
PODXL, MUC16, RBP1, OXTR, CCL4, TPP1, GPRC5B, DNAJA1, ALDH1A3, PYCARD, LAMP5, CST1, NQO2, ZNF331, SELENOP, EGR2, WT1, GTF2B, GCH1, CYB5R1, CLEC2B, KRT23, THBS1, ABAT, EPCAM,
TFF3, INPP4B, CFDP1, MT1X, CDH11, BCAT1, FABP4, ACTR10, MCL1, F13A1, PEG3, CLIC3, BANK1, ACAT2, MT1F, AREG, IFIT1, RPS6KA5, GPM6B, RAB8B, ACYP2, ALOX5AP, ASS1, ATF3, STK10,
IFI6, CASP1, SP110, ELOB, ACTA2, BDH2, CSTA, CHGB, THBS2, CLIC5, BEX1, CALD1, PTGER4, MFSD12, HSPA6, MFAP2, TP53BP2, NTRK2, TCTN2, SGK1, DAXX, RRAGC, GRP, STAR
